Organism: Homo sapiens
Source: Enrichr library LINCS L1000 Chem Pert
Set type: genes differentially expressed after treatment with a drug or compound
Resource: https://clue.io/

Up-regulated or higher (116):
RASA1, CLEC16A, DYNC1LI2, CCND2, HUNK, MARS1, XK, VEGFA, TBC1D1, RAD50, ARL8B, NR0B1, ALDH3A1, NT5C, ALAD, PNP, TCP10L3, WASHC3, IFT122, SFI1, APOE, MBNL1, DVL1, CADM4, TMEM230,
NR0B2, ATP6V1G1, IGHM, ARMC1, CBFA2T2, NEU2, KDM4A, LIG3, CACNA1I, WSB1, ATOSB, SLC30A10, GBE1, GZMH, LSM14A, GAPDH, MLNR, APOA1, ANKRA2, IL21R, DTNB, CDKL3, NTRK2, DAP, DDR2,
APPBP2, SFN, DSG2, KIF22, EI24, LRP3, VPS26C, POLR1C, HNRNPA3, ZKSCAN5, COPS7B, NFIB, ATP2C1, RFPL2, FAH, MIS18A, TAF1A, UCP3, ENPP1, HBB, ARHGAP28, CA12, RNASEH2A, PPP1R14B, NOTCH1,
NAXD, ATP5MJ, HLA-DRA, CDC14B, CTAGE1, SQLE, GNL3L, SHTN1, CCDC81, AFF3, MAGI1, DBH, DERA, ACBD3, AMELY, MAP3K3, LAMA5, APMAP, JUN, ARPP19, CEBPZ, ZNHIT2, CEP135, NUDT21, TMEM97,
AHCYL2, OR1D2, CD8B, KCNQ2, CD163, PLXNA1, NABP1, DICER1, CDK13, BNC2, EPOR, ALOX5AP, CMC2, PPP2R5B, LHCGR, BTF3P11

Down-regulated or lower (83):
- CISD1 (CDGSH iron sulfur domain 1)
- CDX1 (caudal type homeobox 1)
- CEMP1 (cementum protein 1)
- FBLN1 (fibulin 1)
- TACC2 (transforming acidic coiled-coil containing protein 2)
- CASP2 (caspase 2)
- ALMS1 (ALMS1 centrosome and basal body associated protein)
- FKBP1A (FKBP prolyl isomerase 1A)
- RAP1GAP (RAP1 GTPase activating protein)
- ACTL7A (actin like 7A)
- ASMT (acetylserotonin O-methyltransferase)
- EAPP (E2F associated phosphoprotein)
- SNHG20 (small nucleolar RNA host gene 20)
- PRR5 (proline rich 5)
- CARMIL1 (capping protein regulator and myosin 1 linker 1)
- ATP6V1D (ATPase H+ transporting V1 subunit D)
- GNG11 (G protein subunit gamma 11)
- GSDME (gasdermin E)
- ATF7IP (activating transcription factor 7 interacting protein)
- IDH3A (isocitrate dehydrogenase (NAD(+)) 3 catalytic subunit alpha)
- ATG3 (autophagy related 3)
- GNAT1 (G protein subunit alpha transducin 1)
- CCDC106 (coiled-coil domain containing 106)
- ITSN1 (intersectin 1)
- GET1 (guided entry of tail-anchored proteins factor 1)
- IDH2 (isocitrate dehydrogenase (NADP(+)) 2)
- GGCX (gamma-glutamyl carboxylase)
- TOP2A (DNA topoisomerase II alpha)
- KIF5C (kinesin family member 5C)
- PLA2G15 (phospholipase A2 group XV)
- DEXI (Dexi homolog)
- ZNF473 (zinc finger protein 473)
- CDV3 (CDV3 homolog)
- LYRM1 (LYR motif containing 1)
- PGGHG (protein-glucosylgalactosylhydroxylysine glucosidase)
- FERMT1 (FERM domain containing kindlin 1)
- DOCK9 (dedicator of cytokinesis 9)
- ILK (integrin linked kinase)
- EVA1B (eva-1 homolog B)
- KATNB1 (katanin regulatory subunit B1)
- HFE (homeostatic iron regulator)
- CBS (cystathionine beta-synthase)
- ERG (ETS transcription factor ERG)
- CLDN3 (claudin 3)
- C1orf159 (chromosome 1 open reading frame 159)
- TIMM9 (translocase of inner mitochondrial membrane 9)
- ASCC3 (activating signal cointegrator 1 complex subunit 3)
- TBC1D31 (TBC1 domain family member 31)
- FERMT2 (FERM domain containing kindlin 2)
- BFAR (bifunctional apoptosis regulator)
- AMH (anti-Mullerian hormone)
- CTNNA1 (catenin alpha 1)
- NR5A2 (nuclear receptor subfamily 5 group A member 2)
- COPB2 (coat protein complex I subunit beta 2)
- PTGDR2 (prostaglandin D2 receptor 2)
- FAM162A (family with sequence similarity 162 member A)
- NPY4R (neuropeptide Y receptor Y4)
- FDPS (farnesyl diphosphate synthase)
- CLINT1 (clathrin interactor 1)
- RBCK1 (RANBP2-type and C3HC4-type zinc finger containing 1)
- CAPN1 (calpain 1)
- NALF2 (NALCN channel auxiliary factor 2)
- CACNB1 (calcium voltage-gated channel auxiliary subunit beta 1)
- HMGN2 (high mobility group nucleosomal binding domain 2)
- PARP2 (poly(ADP-ribose) polymerase 2)
- ALDH6A1 (aldehyde dehydrogenase 6 family member A1)
- UBE3C (ubiquitin protein ligase E3C)
- ADM (adrenomedullin)
- FBXO11 (F-box protein 11)
- CD28 (CD28 molecule)
- PGRMC1 (progesterone receptor membrane component 1)
- AMMECR1 (AMMECR nuclear protein 1)
- ATP8B3 (ATPase phospholipid transporting 8B3)
- CENPS (centromere protein S)
- ADAM28 (ADAM metallopeptidase domain 28)
- ALX3 (ALX homeobox 3)
- GNPDA1 (glucosamine-6-phosphate deaminase 1)
- PIK3C2B (phosphatidylinositol-4-phosphate 3-kinase catalytic subunit type 2 beta)
- GUF1 (GTP binding elongation factor GUF1)
- FADS1 (fatty acid desaturase 1)
- AMIGO2 (adhesion molecule with Ig like domain 2)
- JMJD6 (jumonji domain containing 6, arginine demethylase and lysine hydroxylase)
- ARNT2 (aryl hydrocarbon receptor nuclear translocator 2)

Gene list: CPC006 SKLU1 6H-bi 2536-10.0
